Organism: Homo sapiens
Source: Enrichr library LINCS L1000 Chem Pert
Set type: genes differentially expressed after treatment with a drug or compound
Resource: https://clue.io/

Up-regulated or higher (78):
MNAT1, CD244, EDEM1, RFX1, FSCN1, FOXF1, INHBE, DENND2D, ZZEF1, XK, CD163, PREPL, NQO2, ABCA4, OGT, IFT122, APOC4, DPM2, GATA2, WFDC8, ARHGAP28, ARHGEF3, TOR1AIP1, PHKB, PRDM16,
MARS1, SQLE, FBXL12, LIMK2, CYP3A43, CD40, CFH, TCF12, GLUL, TRIM13, BRCA2, ALDOC, HLF, INF2, ICMT, APOD, ESR1, SPICE1, MYOZ1, KBTBD2, LSM14A, LGI1, ASH1L, RBKS, GNG5,
FAM13B, CRTAP, HLA-C, ADCYAP1, PPP1R14B, C5, CD4, HAX1, MVB12B, TBC1D1, CD24, KIF5C, GDI2, TNK2, LMO4, CCL25, PLCE1, NUBP2, CCND2, PRKAG2, FAM234B, PPP2R5B, NOX4, NRCAM, CASP6,
ASPN, HBB, TAOK2

Down-regulated or lower (53):
UBE3C, IL1R1, ARPC5, HFE, BNC2, DENND1A, CRYZ, ABHD2, FCMR, DAG1, ESRRA, AP1M2, ATRN, SNHG20, PTPRC, CDC14A, FZD7, ANKMY1, ADAM18, ELK4, CNPY3, IARS2, HLA-DMA, MBNL1, BNIP3L,
DSP, COPB2, PVR, TMA16, DPM3, EHMT1, CENPC, DDO, DTNA, OXCT1, ADI1, HLTF, GALR1, PCMT1, COG7, ZNF91, BABAM2, IGF2BP2, ARHGAP1, ZNF862, EML3, ABHD5, SKIC2, CDX4, ALDH6A1,
DNAH3, ATP6V0A1, GZMH

Set: CPC006 SKLU1 6H-BRD-K05649647-20.0
